Organism: Rattus norvegicus
Source: Enrichr library DrugMatrix
Set type: genes differentially expressed in rat or human cells and tissues after a compound
Resource: https://ntp.niehs.nih.gov/drugmatrix/

Up-regulated or higher (299):
Abcb6, Abtb1, Acly, Adgre5, Adora3, Akt1, Alox15, Alox5ap, Anxa1, Arap1, Arhgap45, Arhgdib, Arl8b, Arrb2, Atp2b1, Atp5mc1, Atp5mf, Atp6ap2, Babam2, Bcap31, Bnip2, Bnip3l, Bpgm, Brox, Bst1,
C17h6orf62-ps1, C1qa, C5ar1, Ca2, Calm2, Canx, Capg, Ccdc47, Ccl6, Ccnl1, Cd14, Cd37, Cd44, Cd63, Cd74, Cdc25b, Cdc50a, Cdkn2c, Ceacam1, Cebpd, Cept1, Cert1, Cfl1, Chst12, Clk3,
Cltc, Cma1, Cnp, Cnppd1, Copb2, Cox5a, Coxfa4l3, Cpeb4, Cpne3, Cr1l, Cs, Ctsf, Degs1, Dennd5a, Derl1, Dgat2, Dhrs11, Diaph1, Dnajc9, Dnase2b, Dnmt1, Dnpep, Dock8, Dstn, Dusp7,
Ece1, Eif5, Eif5b-ps1, Emb, Emc10, Emc3, Ethe1, F5, Fam117a, Fam193b, Fbxl5, Fbxw5, Fcgr1a, Fcnb, Fgf9, Fgl2, Flna, Fth1, Furin, Gabarap, Galnt2, Gdi2, Ggh, Glb1, Glod5,
Gmfg, Gpsm3, Gsta2, Gusb, H2ax, Hck, HIAT1, Hipk1, Hmbs, Hmga2, Hnrnpk, Hnrnpm, Hopx, Hp, Hp1bp3, Hspa5, Id2, Ifngr1, Igfbp5, Incenp, Inhbe, Irak1, Itgb2, Itm2c, Jchain,
Jtb, Kdelr2, Kel, Klf6, Pnp, Lamp1, Larp4b, Lcn2, Lcp1, Lcp2, Ldha, Ldhal1, Lgals3, Lig4, Lilrb4, LOC120101643, LOC366772, LOC498277, Lrg1, Lypla2, Lyz2, Macroh2a1, Marchf6, Mdh2, Memo1,
Mki67, Mmp9, Morc3, Mpp1, Msrb1, Myadm, Myh9, Myo9b, Ncapd2, Ndel1, Nedd4l, Nfe2, Nisch, Nkg7, Notch2, Npy, Nudt4, Oas1k, Orai1, Os9, Osbpl9, Ostf1, Pecr, Per1, Pgam1,
Pglyrp1, Pilrb2l2, Pkn1, Plac8, Plbd1, Pon2, Popdc2, Ppm1a, Ppp1r18, Ppp4r1, Prg2, Prpf39, Prr13, Ptcd3, Ptpn18, Ptpn6, Ptprc, Rab24, Rab27a, Rab6a, Rab8b, Rac1, Rack1, Rasa3, Rbm39,
Rbm8a, Resf1, RGD1561181, Rhog, Rmc1, Rnasek, Rnasel, Rnaset2, Rnf10, Rnf130, Rnf139, Rnpep, Rpl10, Rps11, Rps17, Rps19, Rpsa, Rsad2, RT1-DMb, S100a4, Scarb1, Sdcbp, Sdf4, Sec11a, Selenof,
Sh3bgrl3, Skap2, Slc16a3, Slc38a2, Sltm, Smox, Smpd1, Snrpel1, Snx3, Snx5, Son, Spcs3, Sptbn1, Sqor, Srgn, Srsf5, Ssr2, Stk10, Stmn1, Stradb, Stt3b, Stxbp5, Swi5, Taf4, Tagln2,
Taldo1, Tbce, Tcp11l2, Tes, Tfrc, Tgoln2, Tln1, Tmcc2, Tmed2, Tmed7, Tmed9, Tmem14c, Tmem50a, Tnfsf13, Top1, Topbp1, Tpt1, Tsc22d1, Tsc22d4, Ttn, Tuba1b, Txn1, Txnip, Tyrobp, Uba2,
Ube2b, Ucp2, Uhrf2, Unc93b1, Uqcrc2, Uqcrh, Urod, Use1, Uso1, Usp32, Usp33, Vdac3, Vim, Vsir, Vwf, Wbp2, Wdr13, Wdr26, Wipf1, Xpo7, Yme1l1, Ypel4, Zfp36l2, Zfx

Down-regulated or lower (301):
S100b, Pola2, Slc6a18, Atp5f1a, Psmb3, Pycard, Gnb1, Cops9, Usp5, Gss, Ptp4a3, Brd2, Cxxc5, Ciao2a, Idh3g, Eif3h, Sod1, Csde1, Abcb10, Prdx2, Hdac1, Kntc1, Rps3a, Ndufb8, Alad,
Kansl2, Psma6, Atp6v1c1, Bach1, Polr2c, Mob2, Mkrn1, Grn, Akr1a1, Syk, Ddx1, Bloc1s2, Rrm1, Rhoa, Acta2, Rpl29, Minpp1, Sars1, Papss1, Cbx5, Ints13, Mrps5, Dohh, Rapsn, Tfdp1,
Ndufs7, Asns, Rbm3, Prkd3, Farsb, Cnot8, Dusp2, Gypc, Erp29, Zfand6, Orm1, Thpol1, Sdhb, Lgals3bp, Larp7, Dctpp1, Ddx27, Col10a1, Rpp30, Maf1, Slpi, Or7a38e, Psme2, Pabir1, Tardbp,
Tor1aip1, Psmd13, Id3, Gata1, Scn4a, Rexo2, Fech, Padi3, Psmb10, Ubqln1, Nedd8, Lrba, Sf3b2, Anp32e, Nlgn2, Pcna, Cotl1, Isca2, Spp1, Glul, Sae1, Ywhag, Rpl21, Cxhxorf38, Mrpl28,
Eif4e2, Kgd4, Anapc5, Psme1, Npm1, Ybx1, Cib1, Cndp1, Rps15, Smco4, Dhrs1, Ypel3, S100a9, Fbl, Cdc45, Hcfc1r1, Gstp1, Hnrnpf, Eef1b2, Mta2, Gpx3, Apoa1, Anapc15, Cops4, Rhoc,
Srsf11, Mmp2, Prc1, Rpl35a, Arl5c, Rpl6, Numb, Mrps24, Cyp1b1, Rai14, Cox7b, Map2k5, Tbca, Katnbl1, Slc7a7, Hspa8, Creg1, Rpl32, Atp5f1d, Puf60, Cdc42, Cenpt, Nap1l4, Cnn2, Rps5,
Eef1g, Exoc3l4, Bsg, Bzw1, Nap1l1, Banf1, Mrps25, Ilk, Cmtm7, Atp1a3, Hspe1, Racgap1, Mrps16, Stmp1, Mbd3, Arid2, Hmgn3, Ibsp, Bms1, Ccr5, Fcf1, Nudt16l1, Psmd3, Vdac2, Pcsk7,
Alas2, Dut, Polr2i, Guk1, Ubl4a, Med20, Hbs1l, Acp5, Isca1, Mrps7, Ik, Slc7a9, Rnps1, Cd53, Odc1, Bcas2, Zfp414, Ppp1cc, Utp3, Rgr, Hmox1, Sert1, Actl6a, Dek, Gar1,
LOC685548, Marcksl1, Nptxr, Tubb5, RGD1563521, Atp5mc3, Arpc1a, Emc6, Amigo3, Ppa1, Rrp7a, Copz1, Rps6, Prf1, Fcna, Setd1a, Hemgn, Limd2, Apeh, Trim28, Tmem256, Fam120a, Cox7a2l, Src, Ran,
Tpm4, ARD1, Ppp3ca, Srd5a3, Rpl10a, Baz1b, Serpina3m, Eif2s1, Anapc2, Git2, Hmgb1, Mif, Dynll1, Deaf1, Araf, Capn15, Btf3, Slc14a1, Rpl39, Eif2s2, Nudt21, Atg101, Ppp1ca, Ybx3, Ccng1,
Lyar, Cycs, Gpc1, Tcp1, Ttyh3, Tmpo, Vps29, Kcna2, Dennd4b, Rpia, Khk, Rpl12, Psmd6, Bola3, Ndufaf8, Gars1, Hal, Tmem176a, Spc24, LOC100912041, Pts, Btg2, Smad5, Pklr, Sparc,
Ppil3, Tubb4b, B3GNT1, Dazap1, Col9a2, Stk38, Sms, Rmnd5a, Mgat3, Tnpo3, Sumo3, Psmc4, Anapc11, Luc7l2, Pmvk, Adprs, Gtf2b, Fermt3, Prpsap2, Nsun2, Adra2b, Prph, Sub1, Prps1, Samm50,
Pik3cd

Set: Amikacin-20 mg/kg in Saline-Rat-Bone marrow-0.25d
